Fulvestrant_NCI-H2122
Homo sapiens, Harmonizome dataset Tahoe Therapeutics Tahoe 100M Perturbation Atlas

Fulvestrant perturbation in NCI-H2122 cell line (Tahoe Therapeutics)

Set type: drug perturbation
Association: gene-drug perturbation associations by differential expression of gene following drug perturbation
Measurement: gene expression by RNA-seq

Increased expression (100):
- ADAMTS6 (ADAM metallopeptidase with thrombospondin type 1 motif 6)
- PDE10A (phosphodiesterase 10A)
- GBE1 (1,4-alpha-glucan branching enzyme 1)
- FN1 (fibronectin 1)
- MYOF (myoferlin)
- TENM3 (teneurin transmembrane protein 3)
- HSP90B1 (heat shock protein 90 beta family member 1)
- NALF1 (NALCN channel auxiliary factor 1)
- PRELID2 (PRELI domain containing 2)
- AP3B1 (adaptor related protein complex 3 subunit beta 1)
- GPC6 (glypican 6)
- GOLGA4 (golgin A4)
- RAD51B (RAD51 paralog B)
- MKLN1 (muskelin 1)
- CANX (calnexin)
- CD55 (CD55 molecule (Cromer blood group))
- GSK3B (glycogen synthase kinase 3 beta)
- AKAP9 (A-kinase anchoring protein 9)
- MORF4L2 (mortality factor 4 like 2)
- HSP90AA1 (heat shock protein 90 alpha family class A member 1)
- SLC25A37 (solute carrier family 25 member 37)
- DST (dystonin)
- CCNI (cyclin I)
- IMMP2L (inner mitochondrial membrane peptidase subunit 2)
- TPD52 (tumor protein D52)
- MMAB (metabolism of cobalamin associated B)
- TTC3 (tetratricopeptide repeat domain 3)
- STC1 (stanniocalcin 1)
- PDE4D (phosphodiesterase 4D)
- KDM2A (lysine demethylase 2A)
- COPA (coat protein complex I subunit alpha)
- TRA2A (transformer 2 alpha homolog)
- NCOR1 (nuclear receptor corepressor 1)
- NPM1 (nucleophosmin 1)
- P4HB (prolyl 4-hydroxylase subunit beta)
- TAF1D (TATA-box binding protein associated factor, RNA polymerase I subunit D)
- PTPN14 (protein tyrosine phosphatase non-receptor type 14)
- PSD3 (pleckstrin and Sec7 domain containing 3)
- RAB10 (RAB10, member RAS oncogene family)
- TRIO (trio Rho guanine nucleotide exchange factor)
- MAP4 (microtubule associated protein 4)
- WDR43 (WD repeat domain 43)
- EFNA5 (ephrin A5)
- LOXL2 (lysyl oxidase like 2)
- LMAN1 (lectin, mannose binding 1)
- HSP90AB1 (heat shock protein 90 alpha family class B member 1)
- CXCL8 (C-X-C motif chemokine ligand 8)
- MON2 (MON2 regulator of endosome-to-Golgi trafficking)
- DLG1 (discs large MAGUK scaffold protein 1)
- UBC (ubiquitin C)
- KMT2C (lysine methyltransferase 2C)
- HSPA5 (heat shock protein family A (Hsp70) member 5)
- IQGAP1 (IQ motif containing GTPase activating protein 1)
- SPTBN1 (spectrin beta, non-erythrocytic 1)
- PLOD2 (procollagen-lysine,2-oxoglutarate 5-dioxygenase 2)
- RABGEF1 (RAB guanine nucleotide exchange factor 1)
- GAPDH (glyceraldehyde-3-phosphate dehydrogenase)
- SERPINA1 (serpin family A member 1)
- FBF1 (Fas binding factor 1)
- RERE (arginine-glutamic acid dipeptide repeats)
- SEC31A (SEC31 homolog A, COPII component)
- S100A9 (S100 calcium binding protein A9)
- RORA (RAR related orphan receptor A)
- SBF2 (SET binding factor 2)
- FLNB (filamin B)
- RTN4 (reticulon 4)
- RPS16 (ribosomal protein S16)
- SPAG9 (sperm associated antigen 9)
- JMJD1C (jumonji domain containing 1C)
- KMT2E (lysine methyltransferase 2E (inactive))
- MAP3K2 (mitogen-activated protein kinase kinase kinase 2)
- MAP4K4 (mitogen-activated protein kinase kinase kinase kinase 4)
- RSL24D1 (ribosomal L24 domain containing 1)
- ENO1 (enolase 1)
- GPRC5A (G protein-coupled receptor class C group 5 member A)
- RPL4 (ribosomal protein L4)
- SMURF2 (SMAD specific E3 ubiquitin protein ligase 2)
- RPLP0 (ribosomal protein lateral stalk subunit P0)
- POTEF (POTE ankyrin domain family member F)
- WSB1 (WD repeat and SOCS box containing 1)
- TFG (trafficking from ER to golgi regulator)
- HNRNPA2B1 (heterogeneous nuclear ribonucleoprotein A2/B1)
- ZFAND3 (zinc finger AN1-type containing 3)
- RPL23 (ribosomal protein L23)
- USP34 (ubiquitin specific peptidase 34)
- RAB7A (RAB7A, member RAS oncogene family)
- RPS12 (ribosomal protein S12)
- ELL2 (elongation factor for RNA polymerase II 2)
- RNF213 (ring finger protein 213)
- UBR5 (ubiquitin protein ligase E3 component n-recognin 5)
- CTNNA1 (catenin alpha 1)
- AKAP12 (A-kinase anchoring protein 12)
- ZBTB20 (zinc finger and BTB domain containing 20)
- MAP4K5 (mitogen-activated protein kinase kinase kinase kinase 5)
- IGF2BP2 (insulin like growth factor 2 mRNA binding protein 2)
- SLC38A2 (solute carrier family 38 member 2)
- RPS3 (ribosomal protein S3)
- FBXO11 (F-box protein 11)
- FAM193A (family with sequence similarity 193 member A)
- FAM13A (family with sequence similarity 13 member A)

Decreased expression (100):
- LMO7 (LIM domain 7)
- BACE2 (beta-secretase 2)
- SEMA3C (semaphorin 3C)
- ERO1A (endoplasmic reticulum oxidoreductase 1 alpha)
- ATOSA (atos homolog A)
- MGAT5 (alpha-1,6-mannosylglycoprotein 6-beta-N-acetylglucosaminyltransferase)
- LAMB3 (laminin subunit beta 3)
- SAMD4A (sterile alpha motif domain containing 4A)
- EGFR (epidermal growth factor receptor)
- TXNRD1 (thioredoxin reductase 1)
- PTMA (prothymosin alpha)
- SVIL (supervillin)
- ATP2C2 (ATPase secretory pathway Ca2+ transporting 2)
- PITPNC1 (phosphatidylinositol transfer protein cytoplasmic 1)
- ANXA2 (annexin A2)
- ITGA2 (integrin subunit alpha 2)
- CEMIP (cell migration inducing hyaluronidase 1)
- ASH1L (ASH1 like histone lysine methyltransferase)
- PKM (pyruvate kinase M1/2)
- AHNAK (AHNAK nucleoprotein)
- TMSB10 (thymosin beta 10)
- IGF1R (insulin like growth factor 1 receptor)
- DSCAM (DS cell adhesion molecule)
- PARD3 (par-3 family cell polarity regulator)
- NAV2 (neuron navigator 2)
- B2M (beta-2-microglobulin)
- AGAP1 (ArfGAP with GTPase domain, ankyrin repeat and PH domain 1)
- LIMCH1 (LIM and calponin homology domains 1)
- MACC1 (MET transcriptional regulator MACC1)
- SLC7A2 (solute carrier family 7 member 2)
- EZR (ezrin)
- MAML2 (mastermind like transcriptional coactivator 2)
- KATNBL1 (katanin regulatory subunit B1 like 1)
- RUNX1 (RUNX family transcription factor 1)
- ZNF638 (zinc finger protein 638)
- MUC16 (mucin 16, cell surface associated)
- TPT1 (tumor protein, translationally-controlled 1)
- IGF2 (insulin like growth factor 2)
- ABHD17C (abhydrolase domain containing 17C, depalmitoylase)
- GULP1 (GULP PTB domain containing engulfment adaptor 1)
- ASPH (aspartate beta-hydroxylase)
- RPS6 (ribosomal protein S6)
- SMYD3 (SET and MYND domain containing 3)
- VIM (vimentin)
- LAMC2 (laminin subunit gamma 2)
- TJP1 (tight junction protein 1)
- DOCK5 (dedicator of cytokinesis 5)
- ACTG1 (actin gamma 1)
- ERBIN (erbb2 interacting protein)
- PAFAH1B1 (platelet activating factor acetylhydrolase 1b regulatory subunit 1)
- FTL (ferritin light chain)
- MYO1E (myosin IE)
- PUM2 (pumilio RNA binding family member 2)
- RPL19 (ribosomal protein L19)
- SQSTM1 (sequestosome 1)
- MT2A (metallothionein 2A)
- PGK1 (phosphoglycerate kinase 1)
- RBM47 (RNA binding motif protein 47)
- IGFBP3 (insulin like growth factor binding protein 3)
- MED13 (mediator complex subunit 13)
- SLC38A1 (solute carrier family 38 member 1)
- SYNE2 (spectrin repeat containing nuclear envelope protein 2)
- SMURF1 (SMAD specific E3 ubiquitin protein ligase 1)
- CSNK1A1 (casein kinase 1 alpha 1)
- HERC4 (HECT and RLD domain containing E3 ubiquitin protein ligase 4)
- RAB1A (RAB1A, member RAS oncogene family)
- BPTF (bromodomain PHD finger transcription factor)
- MED13L (mediator complex subunit 13L)
- MSI2 (musashi RNA binding protein 2)
- RICTOR (RPTOR independent companion of MTOR complex 2)
- NR3C1 (nuclear receptor subfamily 3 group C member 1)
- GNPDA1 (glucosamine-6-phosphate deaminase 1)
- MAML3 (mastermind like transcriptional coactivator 3)
- ITGB1 (integrin subunit beta 1)
- RPL35A (ribosomal protein L35a)
- CLTC (clathrin heavy chain)
- RPLP1 (ribosomal protein lateral stalk subunit P1)
- LPP (LIM domain containing preferred translocation partner in lipoma)
- NDRG1 (N-myc downstream regulated 1)
- MACF1 (microtubule actin crosslinking factor 1)
- WAC (WW domain containing adaptor with coiled-coil)
- KTN1 (kinectin 1)
- RPL11 (ribosomal protein L11)
- LDHA (lactate dehydrogenase A)
- AKAP13 (A-kinase anchoring protein 13)
- P4HA1 (prolyl 4-hydroxylase subunit alpha 1)
- HLA-B (major histocompatibility complex, class I, B)
- FMNL2 (formin like 2)
- SERPINE1 (serpin family E member 1)
- ZNF292 (zinc finger protein 292)
- BIRC6 (baculoviral IAP repeat containing 6)
- PTPN12 (protein tyrosine phosphatase non-receptor type 12)
- GRB10 (growth factor receptor bound protein 10)
- DCBLD2 (discoidin, CUB and LCCL domain containing 2)
- NF1 (neurofibromin 1)
- UBE2D3 (ubiquitin conjugating enzyme E2 D3)
- YWHAZ (tyrosine 3-monooxygenase/tryptophan 5-monooxygenase activation protein zeta)
- RPS8 (ribosomal protein S8)
- EXT1 (exostosin glycosyltransferase 1)
- NOP58 (NOP58 ribonucleoprotein)
